# CPC014 HT29 6H-l-6307-10.0

Organism: Homo sapiens
Source: Enrichr library LINCS L1000 Chem Pert
Set type: genes differentially expressed after treatment with a drug or compound
Resource: https://clue.io/

Up-regulated or higher (105):
- TMPRSS3 (transmembrane serine protease 3)
- EI24 (EI24 autophagy associated transmembrane protein)
- DHRS7 (dehydrogenase/reductase 7)
- BAZ2A (bromodomain adjacent to zinc finger domain 2A)
- ITGB4 (integrin subunit beta 4)
- ANGPT2 (angiopoietin 2)
- ARID5B (AT-rich interaction domain 5B)
- PPFIBP2 (PPFIB scaffold protein 2)
- INF2 (inverted formin 2)
- TG (thyroglobulin)
- MLN (motilin)
- PATJ (PATJ crumbs cell polarity complex component)
- ALG12 (ALG12 alpha-1,6-mannosyltransferase)
- LHCGR (luteinizing hormone/choriogonadotropin receptor)
- GUF1 (GTP binding elongation factor GUF1)
- AMOT (angiomotin)
- BRD3OS (BRD3 opposite strand)
- ELK3 (ETS transcription factor ELK3)
- APOE (apolipoprotein E)
- EPB41L3 (erythrocyte membrane protein band 4.1 like 3)
- IDUA (alpha-L-iduronidase)
- KCND3 (potassium voltage-gated channel subfamily D member 3)
- NR3C2 (nuclear receptor subfamily 3 group C member 2)
- SEC63 (SEC63 protein translocation regulator)
- NOS2 (nitric oxide synthase 2)
- WSB1 (WD repeat and SOCS box containing 1)
- PHKB (phosphorylase kinase regulatory subunit beta)
- KRT4 (keratin 4)
- NOTCH2 (notch receptor 2)
- NPHP1 (nephrocystin 1)
- KIF22 (kinesin family member 22)
- IFT81 (intraflagellar transport 81)
- ITIH4 (inter-alpha-trypsin inhibitor heavy chain 4)
- ODR4 (odr-4 GPCR localization factor homolog)
- C2orf68 (chromosome 2 open reading frame 68)
- AFF1 (ALF transcription elongation factor 1)
- CLN8 (CLN8 transmembrane ER and ERGIC protein)
- ALDOB (aldolase, fructose-bisphosphate B)
- HNRNPA3 (heterogeneous nuclear ribonucleoprotein A3)
- OR10J1 (olfactory receptor family 10 subfamily J member 1)
- DPM2 (dolichyl-phosphate mannosyltransferase subunit 2, regulatory)
- AGO2 (argonaute RISC catalytic component 2)
- ITGB6 (integrin subunit beta 6)
- ATP6V0A1 (ATPase H+ transporting V0 subunit a1)
- TM9SF1 (transmembrane 9 superfamily member 1)
- P4HA2 (prolyl 4-hydroxylase subunit alpha 2)
- EIF4E (eukaryotic translation initiation factor 4E)
- LMX1B (LIM homeobox transcription factor 1 beta)
- DOCK6 (dedicator of cytokinesis 6)
- AKTIP (AKT interacting protein)
- CBLL1 (Cbl proto-oncogene like 1)
- POU3F2 (POU class 3 homeobox 2)
- ACKR4 (atypical chemokine receptor 4)
- NPHP4 (nephrocystin 4)
- LOXL3 (lysyl oxidase like 3)
- ST8SIA3 (ST8 alpha-N-acetyl-neuraminide alpha-2,8-sialyltransferase 3)
- EDA (ectodysplasin A)
- ADCYAP1 (adenylate cyclase activating polypeptide 1)
- CCND2 (cyclin D2)
- ITGB5 (integrin subunit beta 5)
- CERS4 (ceramide synthase 4)
- C14orf93 (chromosome 14 open reading frame 93)
- ARG1 (arginase 1)
- ACOX1 (acyl-CoA oxidase 1)
- ALDH1A3 (aldehyde dehydrogenase 1 family member A3)
- AGER (advanced glycosylation end-product specific receptor)
- SYK (spleen associated tyrosine kinase)
- PROM1 (prominin 1)
- PGRMC1 (progesterone receptor membrane component 1)
- MEIS3P1 (Meis homeobox 3 pseudogene 1)
- ISG20L2 (interferon stimulated exonuclease gene 20 like 2)
- CLDN7 (claudin 7)
- GTF2H2B (general transcription factor IIH subunit 2B (pseudogene))
- EPS15 (epidermal growth factor receptor pathway substrate 15)
- ADA (adenosine deaminase)
- CFH (complement factor H)
- TCF12 (transcription factor 12)
- C2orf72 (chromosome 2 open reading frame 72)
- COCH (cochlin)
- C11orf58 (chromosome 11 open reading frame 58)
- ATP2A3 (ATPase sarcoplasmic/endoplasmic reticulum Ca2+ transporting 3)
- KAT8 (lysine acetyltransferase 8)
- ATXN2L (ataxin 2 like)
- RTN3 (reticulon 3)
- KLHL27 (kelch like family member 27)
- ITPR3 (inositol 1,4,5-trisphosphate receptor type 3)
- BCL6 (BCL6 transcription repressor)
- RAP1GAP (RAP1 GTPase activating protein)
- INKA2 (inka box actin regulator 2)
- WWC2 (WW and C2 domain containing 2)
- C6orf47 (chromosome 6 open reading frame 47)
- XK (X-linked Kx blood group antigen, Kell and VPS13A binding protein)
- JUN (Jun proto-oncogene, AP-1 transcription factor subunit)
- BCL7C (BAF chromatin remodeling complex subunit BCL7C)
- C5 (complement C5)
- CALD1 (caldesmon 1)
- TLR5 (toll like receptor 5)
- ZNF10 (zinc finger protein 10)
- EMC7 (ER membrane protein complex subunit 7)
- ART3 (ADP-ribosyltransferase 3 (inactive))
- ATXN10 (ataxin 10)
- NR3C1 (nuclear receptor subfamily 3 group C member 1)
- MAPKBP1 (mitogen-activated protein kinase binding protein 1)
- CCL18 (C-C motif chemokine ligand 18)
- IPPK (inositol-pentakisphosphate 2-kinase)

Down-regulated or lower (134):
GRIN2C, DCC, AP3S2, APP, MOK, CREBL2, PAK6, ADAM23, GLB1L, CBR3, BLZF1, ZNF586, RALA, GFER, CARMIL1, GMPPA, IL4R, IFT74, DCUN1D4, ARHGAP25, AURKA, STAT5B, ARHGAP28, BABAM2, GOSR2,
ANXA5, BACH1, CHI3L1, GIP, CYLD, BHMT, CD86, ARPC2, DAXX, CCL5, SF3B4, ICAM3, ATP8B4, DSCC1, CCL18, HROB, ATP6V1D, FLOT1, GATA3, HNRNPH3, ANKRD55, HPRT1, COL18A1, AKR1C1, F7,
ANGPTL2, PCM1, DNAL4, GLP2R, ACSBG1, KIF14, SOX11, CADM4, CYB5A, CA12, ADAMTS7, DICER1, HDAC6, PSMD2, RPN1, FOXO4, SH3BP5, TWF2, AQP1, HNRNPH2, CHD9, AP1M2, DDIT4, GNAS, KHDC4,
PRDX3, LAP3, BNC2, CA4, SMNDC1, CHIC2, COPB2, TCERG1, GNA11, C22orf31, B3GALT1, ATPAF2, ALX3, ARF1, TRAM2, ABCA5, RFX5, GLDC, DSN1, FZD8, CYP4A11, COPZ2, ATXN7L1, ARID4B, CRY1,
FKBP4, ACAT1, GGTLC2, COG7, CALU, AICDA, BMP7, CCL19, KLHL21, CHMP6, EED, DHRS2, YJU2, CD6, DNAJC1, COMMD4, DLGAP5, RBM6, FPR3, HCN2, GPX7, HLTF, ALOX12, ACTN2, APOC2,
LIPA, DAG1, CCNA1, FAM149B1, CCR9, CROCC, ATP2C1, EHMT1, MYRF
